Organism: Homo sapiens
Source: Harmonizome dataset LINCS L1000 CMAP Chemical Perturbation Consensus Signatures
Set type: small molecule perturbation
Association: gene-small molecule associations by differential expression of gene following small molecule perturbation
Measurement: gene expression by L1000 assay

Increased expression (62):
- SUZ12 (SUZ12 polycomb repressive complex 2 subunit)
- MYL3 (myosin light chain 3)
- ABCF1 (ATP binding cassette subfamily F member 1)
- FRS2 (fibroblast growth factor receptor substrate 2)
- COPS7A (COP9 signalosome subunit 7A)
- TRDN (triadin)
- SGCD (sarcoglycan delta)
- AMPD1 (adenosine monophosphate deaminase 1)
- TPM3 (tropomyosin 3)
- APOBEC2 (apolipoprotein B mRNA editing enzyme catalytic subunit 2)
- NIBAN1 (niban apoptosis regulator 1)
- PRPH2 (peripherin 2)
- MYH6 (myosin heavy chain 6)
- NRAP (nebulin related anchoring protein)
- RPL3L (ribosomal protein L3 like)
- CASQ1 (calsequestrin 1)
- RING1 (ring finger protein 1)
- MYH7 (myosin heavy chain 7)
- PPP1R11 (protein phosphatase 1 regulatory inhibitor subunit 11)
- ITGB1BP2 (integrin subunit beta 1 binding protein 2)
- ZNF106 (zinc finger protein 106)
- MED1 (mediator complex subunit 1)
- MYH1 (myosin heavy chain 1)
- ATP2A2 (ATPase sarcoplasmic/endoplasmic reticulum Ca2+ transporting 2)
- HRC (histidine rich calcium binding protein)
- USP6NL (USP6 N-terminal like)
- ASB7 (ankyrin repeat and SOCS box containing 7)
- ACTN2 (actinin alpha 2)
- NRXN2 (neurexin 2)
- CHFR (checkpoint with forkhead and ring finger domains)
- KHSRP (KH-type splicing regulatory protein)
- NMRK2 (nicotinamide riboside kinase 2)
- MYBPC2 (myosin binding protein C2)
- COMMD9 (COMM domain containing 9)
- RPL19 (ribosomal protein L19)
- GTF3C4 (general transcription factor IIIC subunit 4)
- ZBTB18 (zinc finger and BTB domain containing 18)
- MYF6 (myogenic factor 6)
- DUS1L (dihydrouridine synthase 1 like)
- COX6A2 (cytochrome c oxidase subunit 6A2)
- ZW10 (zw10 kinetochore protein)
- FST (follistatin)
- FLT3 (fms related receptor tyrosine kinase 3)
- CACNA1S (calcium voltage-gated channel subunit alpha1 S)
- ATP1B4 (ATPase Na+/K+ transporting family member beta 4)
- BTK (Bruton tyrosine kinase)
- IFNB1 (interferon beta 1)
- RPRD2 (regulation of nuclear pre-mRNA domain containing 2)
- MYL11 (myosin light chain 11)
- SMPX (small muscle protein X-linked)
- AK1 (adenylate kinase 1)
- C12orf43 (chromosome 12 open reading frame 43)
- PRKAR2A (protein kinase cAMP-dependent type II regulatory subunit alpha)
- RUVBL1 (RuvB like AAA ATPase 1)
- MYOZ1 (myozenin 1)
- NFE2L1 (NFE2 like bZIP transcription factor 1)
- PTPN11 (protein tyrosine phosphatase non-receptor type 11)
- HSPA2 (heat shock protein family A (Hsp70) member 2)
- CAMK2B (calcium/calmodulin dependent protein kinase II beta)
- CSRP3 (cysteine and glycine rich protein 3)
- PPP1R3A (protein phosphatase 1 regulatory subunit 3A)
- TM7SF3 (transmembrane 7 superfamily member 3)

Decreased expression (51):
BUB1B PAICS PSMF1 SYNGR3 LRRC41 POLR2B WSB1 KIF15 TMEM243 PARP16 ZNF248 AOC3 CHRDL1 TRPC1 TMEM74B TBL2 CALU TAL1 SORBS1 KIF2C SND1 WDR33 ADIPOQ GRK5 CDHR1
POF1B CD40 IL22RA1 ARHGAP6 PDE1B ABCG1 UFSP2 FUT9 TRRAP PLIN1 TLR4 ID4 IKZF1 DRD2 CSNK2A1 PDE9A PEX1 PUF60 RINT1 CD70 AKAP9 CKS1B BET1 KIF20B ARID5A
ADAM9

Set: BRD-K86813544
